Organism: Homo sapiens
Source: Harmonizome dataset Carcinogenome Chemical Perturbation Carcinogenicity Signatures
Set type: small molecule perturbation
Association: gene-small molecule perturbation associations by differential expression of gene following small molecule perturbation
Measurement: gene expression by L1000 assay

Increased expression (7):
BMP4, CARMIL1, SPAG4, CCP110, BAX, ACAA1, TOMM34

Decreased expression (13):
COG2 TEX10 PPP2R5E TRAPPC3 RPIA BLCAP KRT14 OXA1L MAPKAPK3 HMG20B SGK1 MRPS15 PSIP1

Gene list: CRCGN016_MCF10A.TP53.M_24H:E18
vinyl acetate 11.56 um perturbation at 24 h in MCF10A.TP53.M (Carcinogenome)
